Organism: Homo sapiens
Source: Harmonizome dataset NIBR DRUG-seq U2OS MoA Box Gene Expression Profiles
Set type: drug perturbation
Association: gene-drug perturbation associations by differential expression of gene following drug perturbation
Measurement: gene expression by RNA-seq

Increased expression (51):
- MT2A (metallothionein 2A)
- SERPINE1 (serpin family E member 1)
- MT1E (metallothionein 1E)
- SCNN1A (sodium channel epithelial 1 subunit alpha)
- TMSB10 (thymosin beta 10)
- BEX2 (brain expressed X-linked 2)
- LOC112694756 (uncharaterized LOC112694756)
- NNMT (nicotinamide N-methyltransferase)
- CLPTM1L (CLPTM1 like)
- KRT81 (keratin 81)
- MYL2 (myosin light chain 2)
- SAA2 (serum amyloid A2)
- C5orf46 (chromosome 5 open reading frame 46)
- RPL35 (ribosomal protein L35)
- HSPB1 (heat shock protein family B (small) member 1)
- CD300LB (CD300 molecule like family member b)
- RPS21 (ribosomal protein S21)
- TPI1 (triosephosphate isomerase 1)
- RPS15 (ribosomal protein S15)
- CAV1 (caveolin 1)
- TGM2 (transglutaminase 2)
- RPS29 (ribosomal protein S29)
- ID3 (inhibitor of DNA binding 3)
- RPLP2 (ribosomal protein lateral stalk subunit P2)
- AP2S1 (adaptor related protein complex 2 subunit sigma 1)
- PHACTR3 (phosphatase and actin regulator 3)
- CST3 (cystatin C)
- POLR2E (RNA polymerase II, I and III subunit E)
- LMNA (lamin A/C)
- POLR2L (RNA polymerase II, I and III subunit L)
- PER1 (period circadian regulator 1)
- CCND3 (cyclin D3)
- LY6E (lymphocyte antigen 6 family member E)
- ANXA8L1 (annexin A8 like 1)
- RPS27 (ribosomal protein S27)
- RPL36 (ribosomal protein L36)
- GMPR (guanosine monophosphate reductase)
- RPL31 (ribosomal protein L31)
- TPM2 (tropomyosin 2)
- COX6B1 (cytochrome c oxidase subunit 6B1)
- SNX8 (sorting nexin 8)
- RABAC1 (Rab acceptor 1)
- PRDX2 (peroxiredoxin 2)
- EDF1 (endothelial differentiation related factor 1)
- CEBPB (CCAAT enhancer binding protein beta)
- CCDC80 (coiled-coil domain containing 80)
- DDIT4 (DNA damage inducible transcript 4)
- ELOB (elongin B)
- RPL38 (ribosomal protein L38)
- RPS19BP1 (ribosomal protein S19 binding protein 1)
- C19orf53 (chromosome 19 open reading frame 53)

Decreased expression (29):
- MAB21L4 (mab-21 like 4)
- KRT15 (keratin 15)
- FHL2 (four and a half LIM domains 2)
- CNN3 (calponin 3)
- HAPLN1 (hyaluronan and proteoglycan link protein 1)
- NCF2 (neutrophil cytosolic factor 2)
- CPA4 (carboxypeptidase A4)
- KLK6 (kallikrein related peptidase 6)
- RAB3B (RAB3B, member RAS oncogene family)
- CMSS1 (cms1 ribosomal small subunit homolog)
- TEF (TEF transcription factor, PAR bZIP family member)
- TMSB4X (thymosin beta 4 X-linked)
- KRTAP2-3 (keratin associated protein 2-3)
- RAB11FIP4 (RAB11 family interacting protein 4)
- CDCA7 (cell division cycle associated 7)
- PDLIM1 (PDZ and LIM domain 1)
- IGFBP5 (insulin like growth factor binding protein 5)
- FAM107B (family with sequence similarity 107 member B)
- VIM (vimentin)
- KIF3C (kinesin family member 3C)
- TM4SF1 (transmembrane 4 L six family member 1)
- MTHFD2 (methylenetetrahydrofolate dehydrogenase (NADP+ dependent) 2, methenyltetrahydrofolate cyclohydrolase)
- TSC22D1 (TSC22 domain family member 1)
- TMEM45A (transmembrane protein 45A)
- VRK2 (VRK serine/threonine kinase 2)
- WNT11 (Wnt family member 11)
- MAGED1 (MAGE family member D1)
- COQ8A (coenzyme Q8A)
- EIF5 (eukaryotic translation initiation factor 5)

Set: CA-00-AR16_1uM
Dose=1uM, (E)-2-(1H-Benzo[d]imidazol-2-ylthio)-N'-(5-bromo-2-hydroxybenzylidene)propanehydrazide, soluble adenylyl cyclase inhibitor targeting ADCY10 (Novartis, 135496218)
Link: https://pubchem.ncbi.nlm.nih.gov/compound/135496218
